Methyl Methanesulfonate-113 mg/kg in Water-Rat-Bone marrow-3d
Rattus norvegicus, Enrichr library DrugMatrix

Set type: genes differentially expressed in rat or human cells and tissues after a compound
Resource: https://ntp.niehs.nih.gov/drugmatrix/

Up-regulated or higher (307):
Abcb6, Abi1, Acp5, Acta2, Adora3, Ahcy, Alox5ap, Arf5, Arhgdib, Arpc1b, Asxl1, Atp1b3, Atp5f1c, Atp5f1d, Atp5mc1, Atp5mc2, Atp5mf, Atp5pb, Atp5po, Baat, Babam2, Banf1, Bcap31, Bri3, C17h6orf62-ps1,
C1h11orf58, C1qa, C1qb, C1qbp, C1qc, Ca3, Calm2, Canx, Capg, Capn15, Cavin2, Cblb, Ccng1, Cd14, Cd36, Cd37, Cd48, Cd53, Cd63, Cdc25b, Cdkn2c, Ceacam1, Cenpt, Cfl1, Chst10,
Cma1, Cmtm7, Copb2, Cope, Cox18, Cox5a, Cox7b, Csrp1, Ctla2a, Ctss, Ctsz, Cxcl12, Cycs, Dapk1, Ddx6, Degs1, Dek, Dhrs1, Dnmt1, Dock8, Dstn, Dusp2, Eef1g, Eif4a1, Eif4e2,
Emc10, Emc6, Etnk1, F5, Faap24, Fbxl5, Fbxw5, Fcnb, Fech, Fermt3, Fgf9, Fgl2, Fhl1, Fkbp5, Flna, Foxa3, Gabarap, Gdi2, Ghdc, Glmp, Gmfg, Gnai3, Gp5, Grn, Gsta2,
Gstm1, Gstp1, Gtf2b, H2ax, Hacd2, Hck, Hemgn, Hmga2, Hmgb2, Hnrnpa1, Hnrnpf, Hopx, Hp, Hp1bp3, Hrg, Icam2, Ifngr1, Il2rg, Ilk, Inhbe, Irf9, Itgb1, Itm2c, Ivns1abp, Jchain,
Jtb, Kcna2, Khk, Pnp, Kmt5a, Lamp1, Lamp2, Lbr, Ldha, Ldhal1, Lgals3, Lgalsl, LOC120101643, LOC366772, Lrba, Lyz2, Macroh2a1, Mag, Man2c1, Mdh2, Mgst1, Micos10, Mpst, Mrps23, Mrps5,
Myh9, Ndel1, Nedd4, Nedd8, Nek7, Nfe2, Nkg7, Nme2, Nnt, Npc2, Npm1, Nptxr, Npy, Numa1, Nxt1, Orm1, Os9, Osbpl9, Ostf1, P2rx1, P4hb, Pabir1, Papss1, Pcna, Pdia3,
Pdlim1, Pgam1, Pgk1, Pgls, Pglyrp1, Phb2, Pilrb2l2, Pla1a, Plac8, Pld2, Plrg1, Pnrc2, Pon2, Popdc2, Ppfibp1, Ppif, Ppp1cc, Ppp1r18, Ppp2r1b, Ppp3r1, Ppp4r3a, Prdx1, Prelid1, Prg2, Prph,
Psma1, Psma5, Psma6, Psmb7, Psmc2, Psmc4, Psme1, Pts, Pttg1ip, Pycard, Rab27a, Rab8b, Rack1, Raly, Rb1, Rbbp7, Rbm8a, Rbpms2, Resf1, Rfwd3, RGD1561181, Rgs19, Rheb, Rnasel, Rnaset2,
Rnf130, Rpl10, Rpl10a, Rpl29, Rpl32, Rps10, Rps15, Rps19, Rpsa, RT1-Da, RT1-DMb, S100a4, Sae1, Scarb1, Sec11c, Sec22b, Selenbp1, Selenof, Selenop, Selenow, Septin5, Sert1, Sf3b3, Sgta, Sh3bgrl3,
Shisa5, Shmt2, Slain2, Slc25a3, Slc48a1, Slc7a9, Slpi, Smad5, Smim14, Smim7, Snrpa, Snrpel1, Snw1, Snx3, Snx5, Sod1, Spcs3, Sptbn1, Src, Srgn, Srsf5, Ssr2, Stk10, Swi5, Sypl1,
Tacr1, Tagln2, Taldo1, Tbce, Timm13, Timm8a1, Tln1, Tmed10, Tmed2, Tmed7, Tmed9, Tmem223, Tpm4, Trim28, Ttyh3, Tuba1b, Ubqln4, Unc119, Uqcrc2, Uqcrh, Urah, Use1, Uso1, Usp14, Vdac3,
Vim, Vmp1, Vps25, Vps51, Vwf, Ybx1, Zfx

Down-regulated or lower (293):
Abcb10, Acyp1, Adprs, Adss2, Afg3l2, Akt2, Alas2, Alox15, Amfr, Ankrd10, Ankrd13c, Anp32e, Apoa1, Arhgap11a, Arl2bp, Arl5c, Atg101, Atg4b, Atosb, Atp2b1, Atp5f1a, Atp5mc3, Atp6v0b, Atp6v1a, B3GNT1,
Baz1b, Bcas2, Bnip3l, Brd7, Btg2, Bud31, Ca2, Calm3, Capn7, Carhsp1, Cbx5, Ccdc47, Ccl6, Cd2bp2, Cd74, Cdc42, Cdc45, Cdh1, Cdk1, Cdr2, Cdv3l1, Chmp5, Chordc1, Chtopl1, Churc1,
Cib1, Cic, Cks2, Clk3, Clk4, Cln6, Cndp1, Cnot10, Col10a1, Col9a2, Commd8, Cox7a2l, Cpeb4, Creg1, Ctbp1, Ctnnal1, Cxxc5, Cyb5a, Ddx27, Ddx54, Dennd4b, Dennd5a, Dennd6a, Dhrs11, Dnajc9,
Dync1i2, Dync1li2, Eef1b2, Eif2s1, Eif5, Fam117a, Fam98a, Farsb, Fbl, Fbxo11, Fbxo9, Fcna, Fip1l1, Fmnl3, Fn3k, Fth1, Fundc1, Gadd45a, Gars1, Gata1, Gclm, Gda, Glod5, Gnb1, Gpbp1,
Gpnmb, Gpsm3, Guk1, Gypc, H1f0, Haus4, Hbs1l, HIAT1, Hip1r, Hk1, Hmgn1, Hnrnpk, Hnrnpm, Hspa8, Ifrd2, Ikzf5, Imp4, Ip6k1, Itpa, Jak3, Kat2b, Kcnn4, Kel, Kgd4, Kif15,
Kifc1, Larp4b, Larp7, Lcn2, Lcp1, Lig1, LOC100912041, LOC120102456, LOC685548, Lsm14a, Lsp1, Luc7l2, Lyar, Lyl1, Lypla2, Marchf6, Mcm4, Med25, Memo1, Minpp1, Mki67, Mkrn1, Mmp9, Mob2, Mpnd,
Mpp1, Mrfap1, Mrpl28, Mrpl53, Mrps12, Mrps33, Mrps35, Msh2, Msl2, Msrb1, Mthfd2, Mybl2, Myo9b, Ncbp1, Ndufa3, Ndufa5, Nsun2, Nup210, Pan3, Park7, Pcbp1, Pecr, Pgap6, Pik3cd, Pip4k2a,
Pip5k1b, Pnrc1, Pop7, Ppp1r9b, Prcc, Prdx2, Prf1, Prkd2, Prmt2ip, Prpf39, Prps1, Prr14, Psma2, Psma4, Psmb3, Psmb4, Psmd13, Psmd2, Psme4, Ptpn6, Puf60, Pum3, Pygo2, Racgap1, Ran,
Rassf5, Rbbp6, Rbm10, Rbm17, Rcor1, RGD1563521, RGD1564906, Rgs12, Rmnd5a, Rnf10, Rnpc3, Rnps1, Rpl12, Rpl21, Rpl23, Rpl39, Rpl6, Rps11, Rps20, Rps3a, Rps8, Rraga, Rrm1, Rsad2, Rsrc2,
Samd9, Sdcbp, Sdhb, Serbp1, Sf3b2, Sfpq, Sirt7, Skap2, Slc30a9, Slc40a1, Smap2, Snrnp200, Snx2, Sparc, Spop, Srrm2, Ssb, St3gal6, Stk38, Stmn1, Stradb, Syk, Tacc3, Tada1, Tardbp,
Tbca, Tcp1, Tcp11l2, Tfrc, Thrap3, Tjap1, Tlnrd1, Tmcc2, Tmem14c, Tmem256, Tmpo, Tomm22, Top1, Tprg1l, Tpt1, Trappc1, Tsc22d4, Ttc13, Tubb4b, Tubb5, Txn1, Txnip, Uba2, Ube2b, Ube2l6,
Ubl3, Ubqln1, Ucp2, Uhrf2, Urod, Usp5, Vdac2, Wbp2, Wdr1, Xpo1, Xpo7, Ybx3, Ypel3, Ypel4, Ythdf1, Ywhah, Zfand6, Zfp36l1
